# GSE100217_2_v_0_ethanol_mouse

Organism: Mus musculus (genes given as human orthologs)
Source: Harmonizome dataset RummaGEO Drug Perturbation Signatures
Set type: drug perturbation
Association: gene-drug perturbation associations by differential expression of gene following drug perturbation
Measurement: gene expression by RNA-seq

strain/background c57bl/6 /variation wt brain sex male age postnatal day 7 saline somatosensory cortex vs strain/background c57bl/6 /variation p53 ko brain sex male age postnatal day 7 etoh somatosensory cortex (RummaGEO, )

Increased expression (128):
ADAMTS10, AHI1, AHNAK2, AKAP8L, ANKRD16, ANKS3, ARGLU1, ARHGEF1, ATP11B, BICDL1, BMAL2, CACNA1H, CARMIL3, CATSPERG, CD4, CELSR3, CEP250, CFAP65, CIZ1, CLASRP, CMIP, CNTRL, COL11A2, COL15A1, COL24A1,
COL5A1, COL7A1, CORO6, CROCC, CROCC2, DENND6B, DNM1, DOT1L, DSCAML1, ECHDC2, FAM193B, FBF1, FCHO1, FLNA, FLNB, GIGYF1, GOLGA4, INF2, INTS6L, KCNT1, KCTD13, KIFC2, KMT2B, KMT2D, L3MBTL1,
LCA5, LENG8, LMTK3, LRRC45, LUC7L3, MAMDC4, MAP4K2, MAPK15, MAST1, MBD6, MED12, MICAL2, MINK1, MUC3A, MYH7B, MYO9B, NBEAL2, NCKAP5L, NKTR, NRBP2, OBSCN, OTOF, OVGP1, P3H3, PABPN1,
PAXBP1, PFKP, PLCH2, PLEKHG4, PLEKHN1, PNISR, PNN, RGL2, RGS11, RNF112, ROBO3, RSRP1, RXFP1, RXRG, RYR3, SAFB2, SAMD11, SAP25, SCN4B, SCRIB, SFI1, SFSWAP, SHFL, SLC25A42, SNAPC4,
SNRNP70, SPACA6, SPTBN4, SRCAP, SREK1, SRRM2, SSH3, STAG3, SUPT20H, SZT2, TGFBR3L, THPO, THRA, TLE2, TMEM145, TNK2, TRANK1, TSPOAP1, TTC14, TTLL3, TTR, VWA5B2, WIPF3, YPEL4, ZCCHC7,
ZFR2, ZGPAT, ZNF692

Decreased expression (34):
ALAS2, CCNI, EIF3E, LRRC17, RPL10, RPL13A, RPL14, RPL18A, RPL22L1, RPL23A, RPL26, RPL31, RPL34, RPL35, RPL35A, RPL36A, RPL39, RPL7, RPLP0, RPS11, RPS14, RPS16, RPS17, RPS18, RPS19,
RPS2, RPS20, RPS27A, RPS3A, RPS4X, RPS5, RPS7, RPSA, TRPT1

Study: GSE100217
Link: https://rummageo.com/term-search?q=GSE100217
